# Talc_NCI-H596

Organism: Homo sapiens
Source: Harmonizome dataset Tahoe Therapeutics Tahoe 100M Perturbation Atlas
Set type: drug perturbation
Association: gene-drug perturbation associations by differential expression of gene following drug perturbation
Measurement: gene expression by RNA-seq

Talc perturbation in NCI-H596 cell line (Tahoe Therapeutics)

Increased expression (49):
- SLTM (SAFB like transcription modulator)
- GAPDH (glyceraldehyde-3-phosphate dehydrogenase)
- SLC38A1 (solute carrier family 38 member 1)
- FN1 (fibronectin 1)
- MT2A (metallothionein 2A)
- UBC (ubiquitin C)
- PTMA (prothymosin alpha)
- EGFR (epidermal growth factor receptor)
- HSP90B1 (heat shock protein 90 beta family member 1)
- IMMP2L (inner mitochondrial membrane peptidase subunit 2)
- RAB1A (RAB1A, member RAS oncogene family)
- NAMPT (nicotinamide phosphoribosyltransferase)
- ERO1A (endoplasmic reticulum oxidoreductase 1 alpha)
- PGK1 (phosphoglycerate kinase 1)
- NUP58 (nucleoporin 58)
- FAM13A (family with sequence similarity 13 member A)
- HSP90AA1 (heat shock protein 90 alpha family class A member 1)
- GSK3B (glycogen synthase kinase 3 beta)
- ANXA2 (annexin A2)
- VIM (vimentin)
- FTL (ferritin light chain)
- PTPN12 (protein tyrosine phosphatase non-receptor type 12)
- ZBTB20 (zinc finger and BTB domain containing 20)
- RLF (RLF zinc finger)
- TMSB10 (thymosin beta 10)
- SPAG9 (sperm associated antigen 9)
- RTN4 (reticulon 4)
- RBPJ (recombination signal binding protein for immunoglobulin kappa J region)
- MMAB (metabolism of cobalamin associated B)
- RAB7A (RAB7A, member RAS oncogene family)
- DSCAM (DS cell adhesion molecule)
- TXNRD1 (thioredoxin reductase 1)
- KMT2C (lysine methyltransferase 2C)
- TTC3 (tetratricopeptide repeat domain 3)
- RNF145 (ring finger protein 145)
- ELL2 (elongation factor for RNA polymerase II 2)
- WAC (WW domain containing adaptor with coiled-coil)
- GPC6 (glypican 6)
- JMJD1C (jumonji domain containing 1C)
- GBE1 (1,4-alpha-glucan branching enzyme 1)
- SLC2A3 (solute carrier family 2 member 3)
- GOLGA4 (golgin A4)
- COL1A1 (collagen type I alpha 1 chain)
- FNDC3B (fibronectin type III domain containing 3B)
- CCNI (cyclin I)
- PARD3 (par-3 family cell polarity regulator)
- KTN1 (kinectin 1)
- RPL23 (ribosomal protein L23)
- RPS27A (ribosomal protein S27a)

Decreased expression (47):
ITGB1, MYO1E, YWHAZ, TRIO, GPRC5A, VMP1, NALF1, SDK1, TPM4, BTBD9, CXCL8, TBC1D5, PTK2, PABPC1, AGAP1, PLOD2, NDRG1, LDHA, EPS8, ACTN4, RPS3, USP34, XRN1, LMO7, SNX9,
ITGA6, RPS6KA3, CD44, RPS6, KANSL1, PKM, MYO6, DSPP, MDM2, SERPINE1, PDE10A, HSPA5, ZFAND3, CTNNA1, AP3B1, P4HA1, PRRC2C, HSP90AB1, SYT1, DST, ZNF292, SBF2
